Organism: Homo sapiens
Source: Harmonizome dataset CMAP Signatures of Differentially Expressed Genes for Small Molecules
Set type: small molecule perturbation
Association: gene-small molecule associations by differential expression of gene following small molecule perturbation
Measurement: gene expression by microarray

Increased expression (98):
ALDH1L1, ALK, AP2A2, AP2B1, APOC1, APP, ARHGEF26, ATXN7L1, BAZ1B, BCAS1, BCCIP, BEX1, BICD1, CAPN5, CASZ1, CCDC88C, CDK14, CHRNB2, CLN6, CNTNAP3B, COL6A2, COL8A2, CPT1A, CTSZ, CYLC1,
CYLD, CYP2D6, DDN, DHFR, ECPAS, ELK1, EPHB2, ERAP1, ESR1, FABP4, FCMR, FDPS, FH, FKBP10, GADD45GIP1, GAL, GAS7, GH1, GLYR1, GRIP2, HDLBP, HERC3, HMGN5, HPN, IFI6,
IL1RAP, ITGB3, KCNAB1, KCNMA1, KRT85, LTBP4, MLF1, MMP14, MPPE1, MXD4, NEURL1, NF1, NF2, OR1G1, OR7E47P, PDE6B, PI3, PLCB1, PLCG1, PPIL2, PRDX2, PRKAG2, PRR7, RHOQ, SERPINB3,
SH3BP2, SIPA1L3, SLAMF7, SLC12A4, SLC30A5, SMC1A, SP100, STAB2, TAPBP, TCP11L1, THBS1, TINAGL1, TK2, TLE2, TREM1, TUBA3D, UTY, WDTC1, WIZ, WWOX, YY2, ZCWPW1, ZNF747

Decreased expression (100):
GUSBP3, PLK2, DUSP11, GEM, HAS2, CLP1, PPM1D, FBXO5, GSPT2, RNF139, RPP38, MAD2L1BP, GCC1, LOC100272216, NFE2L2, EIF2AK3, CDR2, CSRNP2, ZNF7, ADRB2, GPR87, ZCCHC8, CCN1, DNAJB1, FADD,
CEBPB, RGS2, SPRY1, ZNF274, RIOK2, BRD2, ZNF443, NRBF2, SLC38A2, RSBN1, ID1, PTRH2, TOB1, TYW2, TIPARP, POP7, FBXO34, PLEKHF2, SOX9, IP6K2, ARF6, MPHOSPH10, IER5, SMG8, CDKN1B,
ZNF12, OXSM, MED17, CHD1, ZNF184, RND3, PNRC2, AAR2, RIOX1, DKK1, GTF2B, ZBED5, LEMD3, FASTKD5, ANKRD49, INAVA, TRIM32, NFKBIA, PTCD1, SUZ12P1, CDCA4, CASP8AP2, BYSL, SPRY2, TAF5,
IMP3, ZNF217, ZNF430, TNFRSF1A, SCO2, TRIB1, ADM, PPAN, ADNP, PPP1R10, HJURP, RDH14, NXT1, SGK1, FOSL1, YRDC, BTG1, TENT5A, NKRF, JMJD1C, KMT5B, WDR43, MRFAP1L1, GEMIN4, TTC4

Set: H-7-5941
